Gene list: RPS6KA3 knockdown 96h HT29
Species: Homo sapiens
Database: Enrichr library L1000 Kinase and GPCR Perturbations
Set type: genes differentially expressed after knockdown, knockout, mutation or overexpression of the named gene
Resource: https://clue.io/

Up-regulated or higher (300):
PRKDC, EEF1G, HEPH, MMP24, MPI, INTS11, MTOR, HIF3A, BRF2, WDR59, HRH4, TACC1, TAL1, RSU1, AURKC, PRAMEF11, TTC21B, PDE11A, ATF6B, WDR44, FEM1B, STXBP5L, HMGCL, OR2J2, SLCO1C1,
SCUBE3, DENND2D, USP7, RAB2A, AAMDC, LOC389906, FCGR1A, APC2, SMG6, NFX1, TTC12, ALDH6A1, MDC1, SHH, NCLN, ADRB2, UBR2, OPRK1, ADCYAP1R1, HEG1, ECPAS, EMC1, GPATCH3, SYN3, TMCO6,
ASIC3, ANKRD12, C22orf46P, SPATA31C2, SPIDR, PCDHGA11, EPB41L1, ARHGAP35, PIWIL2, COLQ, BBS10, AFF1, KCNC2, EMSY, ZSWIM1, MTHFD2, MLST8, PLXNB1, OPN1SW, CRTAP, ZFPL1, GNRHR, TYRO3, VPS13B, SLIT3,
TNPO2, LCOR, GJA9, PODXL2, AVP, TAFAZZIN, FOCAD, FGF8, UBAP2L, TBC1D2B, SENP2, ST7L, ECH1, LINC01587, SLC6A5, MOK, HTR1F, CASS4, FOXL1, NEURL1, CD40LG, FAM66D, RPS15, PAAF1, APOE,
SIK2, NTSR2, ARHGAP1, ARHGAP28, NAV3, PIGB, OR3A1, RFPL1S, GART, ZNF391, MYLK, GABRA2, NT5M, SNTB2, RREB1, ABCG4, KRT35, ALOX15, KCNQ3, RGR, TAC3, ERC2-IT1, KRT84, FRYL, ITPK1,
ERBB3, CNKSR2, CAT, HLCS, APOL2, FOXP3, ACSL6, ZNF550, B4GALT7, ARHGAP22, CNGB3, PEX5L, CTAGE1, ASTN1, ODAD2, DLGAP2, PPP2R5A, ZNF75D, HADH, GPR25, NOTCH2, EI24, INPP5K, PHF24, CRHR1,
CTNND2, TROAP, DGKG, FAM120C, NIPSNAP1, LOC100131510, FGF6, EDEM3, R3HDM1, NAGLU, ZFR2, OR7E19P, GPR32, NKAPD1, CPT2, LARGE1, MRM1, TCL6, PAPOLG, SOAT2, ALPI, OR1A1, RNF220, OR7A10, KLK15,
KCNJ14, MAN2B1, FAM120A, OTUD7B, ARID5B, PSG1, ATP5F1A, NEUROD4, MYO1E, MYO7A, RAP1GAP, SLC4A5, LDLR, GAB1, TLE1, CABP5, BLTP1, CDH20, SMARCA2, MOSPD2, RS1, S1PR2, TRPC5, TRPM3, LOC100506162,
CTNS, AP4E1, ULK4, OR7A17, AKAP7, NECTIN1, PAK6, SOX30, HOMER2, ZNF41, BPY2, TMLHE, RRP12, FBXO38, RPA4, TLN2, NFRKB, OR7C2, RORB, CAMKK2, REPS2, TECPR2, SHPK, RHBDF2, LOC100287483,
MAP2K5, AKAP6, ITGA9, PHF20, RUNX2, ARHGEF12, DPAGT1, NPHP4, GPX5, PABPC1, CNPY3, RDH8, FAM149B1, IKZF4, FSTL4, PRDX2, S100G, RPS2, PPARD, ABHD4, C5AR2, FYN, PPP4R4, DTNB, CA5B,
PLCB2, TRIM24, MORC2, CCR3, TLR4, MECR, KCNK15, SNTG2, GNAT3, ADAM28, ST3GAL5, LTN1, WDTC1, SLITRK3, NFS1, HYOU1, ZMYM6, NYX, CRYBA4, TAS2R4, ADAM20, RND2, OR7C1, FAM110D, TRAF2,
CHAF1A, FANCA, FRS2, BCL2L14, GOLGA2P5, KCND1, ELOA2, PLA2G5, RGS7, GPR75, LOC730227, PPFIA3, USP5, BRD7P3, ID2B, CHRNA10, POFUT2, ZER1, INPP4B, TMEM238L, CCHCR1, FHL5, LARS2, FAM182B, EDA

Down-regulated or lower (300):
MPC2, MFF, SNX27, H2BC3, PLEKHH3, SENP5, NPY4R, EEF1A1, NSDHL, H4C7, CCDC59, MTO1, GABRG3, HRH3, PKNOX1, RFC4, OGFOD3, RAB7A, PTPRJ, MAD2L1BP, NCAPH2, HMGCS1, YJU2, DEF8, MASP1,
QSER1, ELOVL6, CCR4, LAMTOR5, FLJ13224, HIVEP3, ADCK2, FHL2, SUV39H2, OSGIN2, HS3ST3B1, DPH5, RALA, GLRX3, C3orf36, PLEKHG3, CEP162, NCR2, STEEP1, RPL23A, CACNA1G, INTS15, PCDHGB6, SLC18A1, ZMYM5,
TARBP1, NAG18, SCN2B, PCDHGA3, NUP54, EIF4A1, KIAA1654, LMTK2, CHAT, PLA2G2E, MYT1, H3-4, PPP2CA, ADIPOR1, SLC61A1, AURKA, SNX13, GALR1, ATP6V1E1, PPP1R2, GPR20, SPRY4, RPS18, TMEM183A, MTRF1L,
LY6G6E, CD80, STAT5B, GSTCD, AP4S1, IL23A, SLC39A2, ZP2, SUMO4, RBFA, RPL41, DPF1, FAABTP, TAS2R3, PRKAG2, NFKB2, NENF, CT55, CHRNA6, BTN2A3P, MRPL19, MRPS7, MYCNOS, MAP3K12, IKZF2,
IL12A, AGPAT4, KLHL36, COPS8, OR12D2, CHRNA4, ITGB8, TCP10L, IL17A, PDE6D, COQ8B, PCDHGB5, KSR1, NDUFAF5, VN1R1, SNRNP27, GDNF, MASP2, NDUFAF4, ENOPH1, ZNF174, GPN1, SPRED2, LFNG, POP4,
AIP, ABL2, ASIC4, SLC35A1, CNIH1, LGALS4, PACC1, RPS3A, FOXD2, NAB1, H4C13, MTF2, OLAH, ARF6, SAMD4A, HSPA9, COG7, TF, PGAM1, LYZL6, SCNN1D, IPPK, GCM1, EGR4, BICDL1,
TNFRSF4, COQ7, PRIM1, SYPL1, MMP17, KIF24, THAP3, STMN3, LBR, MRPS11, DLGAP1, TNFRSF9, LATS1, CHRNB3, DICER1, SLC6A2, PHF2, RNGTT, TPT1, AKAP5, TNFSF11, OPRL1, TRBV10-2, IL21, CYP7B1,
BTRC, LRP2BP, SBF1, ZSCAN2, AKAP8L, SLC1A6, SLC25A30, NUP85, ATXN2L, KCNJ12, DMC1, RPLP0, AGFG2, LOC647070, PCDHA9, CYP2U1, FLJ11710, CEP135, DIAPH2-AS1, MOCS2, MYT1L, GJA5, H2AC15, GRN, ANAPC10,
LGALS13, HOXA2, RPS12, IST1, XIAP, OPRM1, FGF16, DR1, LSM5, SSX3, TEX10, TRGV5, GPR50, MRPS12, ETV1, NHEJ1, HOXA7, PRDM11, SIRT4, HOXD13, CLSPN, IQCK, PCDHA5, MTMR10, NPHP1,
B3GALT5, ULBP1, SLC22A2, HSF2, PCDHA2, MAP3K13, ZNF668, SMC3, HSD17B10, MED27, JAK3, MYO7B, RAD51B, RPL37, PRO2012, ZIC4, PCDHGA9, NFKBIB, ZNF208, HMGB1, ATP6V0A1, GABRQ, PPARA, ZZEF1, RPS3,
SMIM7, LOC100507164, WIPI2, RPL19, PIN1P1, TMEM121, CORO1B, MDFI, IL22, CCDC40, PRKAA2, METAP2, RPS13, SQSTM1, RPS24, NPY2R, ATP6V0B, INPP1, CDK20, STX2, ADCY10, CRYBB2P1, CYP2A7P1, SPATA6L, SEMG2,
SLC5A4, NGDN, AGFG1, SLC25A4, MAX, ASB4, POPDC2, TULP1, THPO, NOL12, SPACA1, OCLM, TSSC4, TIAL1, HOXA5, POLR2I, CNTN6, TSPAN2, CEBPB, TEKT2, RRAGA, PRKN, ABCC8, SENP3, SUMO2
